# Crizotinib (hydrochloride)_AN3 CA

Organism: Homo sapiens
Source: Harmonizome dataset Tahoe Therapeutics Tahoe 100M Perturbation Atlas
Set type: drug perturbation
Association: gene-drug perturbation associations by differential expression of gene following drug perturbation
Measurement: gene expression by RNA-seq

Crizotinib (hydrochloride) perturbation in AN3 CA cell line (Tahoe Therapeutics)

Increased expression (100):
- VIM (vimentin)
- HNRNPA1 (heterogeneous nuclear ribonucleoprotein A1)
- PEG10 (paternally expressed 10)
- TMSB4X (thymosin beta 4 X-linked)
- MEST (mesoderm specific transcript)
- VEGFA (vascular endothelial growth factor A)
- NPM1 (nucleophosmin 1)
- RPS4X (ribosomal protein S4 X-linked)
- PABPC1 (poly(A) binding protein cytoplasmic 1)
- HNRNPH1 (heterogeneous nuclear ribonucleoprotein H1)
- PTMA (prothymosin alpha)
- MGP (matrix Gla protein)
- RPS23 (ribosomal protein S23)
- HNRNPU (heterogeneous nuclear ribonucleoprotein U)
- IGF2R (insulin like growth factor 2 receptor)
- CENPF (centromere protein F)
- TBL1X (transducin beta like 1 X-linked)
- RPL11 (ribosomal protein L11)
- FLNA (filamin A)
- KIF1A (kinesin family member 1A)
- CKAP5 (cytoskeleton associated protein 5)
- MKI67 (marker of proliferation Ki-67)
- NCOR2 (nuclear receptor corepressor 2)
- HSPA8 (heat shock protein family A (Hsp70) member 8)
- TLN1 (talin 1)
- TRERF1 (transcriptional regulating factor 1)
- RPL7 (ribosomal protein L7)
- TUBB (tubulin beta class I)
- GPBP1 (GC-rich promoter binding protein 1)
- MXI1 (MAX interactor 1, dimerization protein)
- PDK4 (pyruvate dehydrogenase kinase 4)
- MYH9 (myosin heavy chain 9)
- SFTPA2 (surfactant protein A2)
- LRPPRC (leucine rich pentatricopeptide repeat containing)
- APLP2 (amyloid beta precursor like protein 2)
- RSL1D1 (ribosomal L1 domain containing 1)
- DNAJC5 (DnaJ heat shock protein family (Hsp40) member C5)
- YES1 (YES proto-oncogene 1, Src family tyrosine kinase)
- SLC25A5 (solute carrier family 25 member 5)
- ARL6IP1 (ARL6 interacting reticulophagy regulator 1)
- TAC4 (tachykinin precursor 4)
- CDC20 (cell division cycle 20)
- HMGB2 (high mobility group box 2)
- H1-2 (H1.2 linker histone, cluster member)
- TBC1D15 (TBC1 domain family member 15)
- YWHAE (tyrosine 3-monooxygenase/tryptophan 5-monooxygenase activation protein epsilon)
- IRF2BP2 (interferon regulatory factor 2 binding protein 2)
- RPL23 (ribosomal protein L23)
- SPAG5 (sperm associated antigen 5)
- NUMA1 (nuclear mitotic apparatus protein 1)
- PTPN12 (protein tyrosine phosphatase non-receptor type 12)
- EIF4B (eukaryotic translation initiation factor 4B)
- ID2 (inhibitor of DNA binding 2)
- UVRAG (UV radiation resistance associated)
- TPI1 (triosephosphate isomerase 1)
- ARFGEF2 (ARF guanine nucleotide exchange factor 2)
- KTN1 (kinectin 1)
- SNX3 (sorting nexin 3)
- ZNF608 (zinc finger protein 608)
- NRDC (nardilysin convertase)
- TNRC6A (trinucleotide repeat containing adaptor 6A)
- MARCHF6 (membrane associated ring-CH-type finger 6)
- CEP250 (centrosomal protein 250)
- BIRC5 (baculoviral IAP repeat containing 5)
- ENO1 (enolase 1)
- TAB2 (TGF-beta activated kinase 1 (MAP3K7) binding protein 2)
- SET (SET nuclear proto-oncogene)
- LONP2 (lon peptidase 2, peroxisomal)
- PAXBP1 (PAX3 and PAX7 binding protein 1)
- BRD4 (bromodomain containing 4)
- ACSL3 (acyl-CoA synthetase long chain family member 3)
- GSK3B (glycogen synthase kinase 3 beta)
- SQSTM1 (sequestosome 1)
- BCOR (BCL6 corepressor)
- TM9SF3 (transmembrane 9 superfamily member 3)
- NUSAP1 (nucleolar and spindle associated protein 1)
- HP1BP3 (heterochromatin protein 1 binding protein 3)
- BNIP3 (BCL2 interacting protein 3)
- MEMO1 (mediator of cell motility 1)
- SERINC1 (serine incorporator 1)
- ADIPOR2 (adiponectin receptor 2)
- MYOF (myoferlin)
- MKLN1 (muskelin 1)
- SH3PXD2A (SH3 and PX domains 2A)
- RPS12 (ribosomal protein S12)
- PAPOLA (poly(A) polymerase alpha)
- MYEF2 (myelin expression factor 2)
- GAN (gigaxonin)
- RAD21 (RAD21 cohesin complex component)
- CENPE (centromere protein E)
- RPL31 (ribosomal protein L31)
- SRP54 (signal recognition particle 54)
- EIF3I (eukaryotic translation initiation factor 3 subunit I)
- ADD1 (adducin 1)
- KDM6A (lysine demethylase 6A)
- ASPM (assembly factor for spindle microtubules)
- PLEKHA7 (pleckstrin homology domain containing A7)
- SERBP1 (SERPINE1 mRNA binding protein 1)
- GDI2 (GDP dissociation inhibitor 2)
- KIAA1191 (KIAA1191)

Decreased expression (100):
PRKG1 CADM2 IMMP2L B3GALT1 HSP90AA1 GAPDH NFIB BCAS3 ZNF292 TRIO RANBP17 FNDC3B HSPA5 TMSB10 TPK1 GPC6 NDRG1 DLG1 GMDS VPS13B ARID2 WWOX ZFP36L1 RAB1A AP3B1
HNRNPC PDE4D FN1 TSHZ2 CDKAL1 TXNRD1 PDE8A MSRB3 CUX1 PCM1 SCAF11 FBXO11 FUT8 APBB2 GPHN SEPTIN11 EGR1 TBK1 SMARCC1 MAGED1 EIF5B RSRC1 TRA2A OLA1 SEMA6A
B2M SRSF4 MEOX2 PHF14 KDM4C ERBIN DOCK7 ZNF638 ROBO1 PIBF1 MATR3 LRRFIP1 PRPF40A PARD3 PHLDA1 FBXL7 RNF24 POM121C PALLD ITGB1 SERPINE1 ATP8A1 KANK1 HMGA1 TOP1
RTN4 EIF4G3 GULP1 NBEA CLINT1 TRIP12 PDE10A FAF1 ZNF736 TCERG1 P4HB SOD2 EGFR ATRX SKIL PDGFC ANKIB1 ZBTB20 BBX VMP1 RAD51B ERRFI1 XRCC4 UBE2D3 ELL2
